Compound: dl-alpha tocopherol
Species: Homo sapiens
Database: DSigDB
Evidence: expression signature from Connectivity Map microarrays

Down in HL60 cells (1):
- LINC00273 (long independently transcribed non-coding RNA 273)

Down in MCF7 cells (1):
COPA
